Organism: Homo sapiens
Source: Enrichr library LINCS L1000 Chem Pert
Set type: genes differentially expressed after treatment with a drug or compound
Resource: https://clue.io/

Up-regulated or higher (202):
ANXA2P2, EGFR, WFDC8, C5, ADRA2C, GOLGA1, AP1S1, RHOV, HDGFL3, NUSAP1, CDC42, CACNA1D, NOX4, EPOR, CDKN1C, PRCP, BID, ADCYAP1, ABRAXAS2, ERAP1, REG1CP, EML4, PWP1, EZH1, DCAF11,
NUDT7, FGA, ADH5, ELAC2, ACAN, CTBP1, SNX6, ESD, CEACAM1, SLC27A3, KCNJ1, ITGA4, FN1, MELK, ITPR1, ASIC2, ATP5MJ, ACAP1, CBX3, RAD50, APOE, TMEM97, ZNF586, C21orf91, ADRA2A,
TBC1D1, CILP, RFPL2, SPACA9, IGHM, GABRB3, AFP, AKAP8L, AKR1B1, ATP6V1E1, AASS, HIC2, NREP, TESK1, G6PC2, APMAP, TGFB3, CAPN10, C11orf71, CDHR1, C2orf42, CD44, TBC1D9B, VCAM1, LAP3,
PTPRJ, EYA1, FNBP1, ERLIN1, HIGD1B, DYNC1LI1, CNTN1, ANKRD10, HADHA, CDH15, ANP32A, TAF4, BBX, BSPRY, TAF1A, PAGR1, BAP1, DICER1, CYLD, CBLL1, JUN, DENND5B, PTN, NCR3, LOXL1,
AURKA, SMG7-AS1, LRPAP1, ANXA2P1, CHMP4A, CFH, ATXN10, PPIL2, DDX31, TGFB2, NOP14-AS1, CPA2, CCDC25, CDC14B, RABL6, CALM3, GPR107, NABP1, CASP1, PKP3, RITA1, KIF5C, POLG2, CORIN, CNIH3,
HNF4G, COQ8B, ESR1, CCDC59, DYNLT1, CRKL, CCKBR, NPHS2, MPIG6B, HSP90B1, CPSF4, BTD, MEIS3P1, UBE3B, HNF4A, HAUS5, PNOC, RBM48, HIGD2A, MAP4K5, VWA7, ZNF512B, GRM1, CYP2R1, BEX4,
TRAPPC11, ANKRD17, GEMIN4, EDEM3, LDB3, HNRNPAB, CST8, RER1, HSPH1, RNF167, DPM2, PHGDH, CCL25, COPZ2, PXDC1, TKFC, COX7C, DSN1, AQP1, UBQLN2, EDA, AKAP9, ERG, TCL6, UBE2C,
ATP1A1, CCND1, BRCA2, ARHGEF6, ANXA4, KIRREL1, HCG4B, TAFAZZIN, NPHS1, FOSL2, HBB, PTK2B, CYP51A1, IFT81, BRS3, ADRA2B, BCAN, MTHFD2, OGFOD3, AP2S1, RNGTT, ATP5F1D, ENPP1, KLHL26, HFE,
MPC2, GULP1

Down-regulated or lower (177):
AAK1, ABCA5, ABCA6, ACRV1, ACSBG1, ACTB, ADAM5, ADAR, ADD3, ADK, ADO, AFM, AJAP1, AKT3, ALDH6A1, ALG12, ALMS1, ALOX5, AMD1, AMH, ANAPC5, ANKHD1, ANKLE2, APEX1, APPBP2,
ARHGAP15, ARHGDIB, ASB1, ASB4, ASF1A, ASMT, ATF4, ATF6, ATP5MJ, ATP6V1D, AURKA, B4GALT1, B9D2, BAIAP2, BCAR3, BCAT1, BCL6, BHLHE40, BLMH, BLNK, BLOC1S1, BMAL1, BMP7, BTN3A1, CACNA1I,
CACNB1, CARMIL1, CCDC40, CCL5, CCN2, CD164, CD209, CD47, CD80, CD82, CD8A, CDC16, CDK5RAP3, CDK7, CDKL3, CDKL5, CES3, CHIC2, CHL1, CLEC5A, CLINT1, CLPP, CNOT7, COL4A6, COL5A1,
COPB2, CPNE6, CRY2, CSTF1, CTAG2, CTNNA1, CTNND1, CTSE, CTTN, DAXX, DCAF8, DEGS1, DLEC1, DNASE2, DNTTIP2, DOT1L, DSP, DUSP3, EFNA4, EGFR, EIF1, ELF4, ELK4, EPB41L1, EPHA4,
ETF1, EXOC2, FADS1, FCER2, FERMT2, FHL1, FLJ20712, FOXD2, FPGT, FXYD6, FXYD7, FYN, FZD1, GABRP, GAPDH, GARNL3, GFI1B, GK, GPATCH3, GPR161, GRM4, GUF1, GZMM, HCN2, HESX1,
HS6ST1, HSD17B12, ID4, IKBKE, ITFG1, ITGA8, JADE2, KCNK15, LAGE3, LINC01565, LRRC41, LSR, MISP, MOG, MYL9, NENF, NPR2, NPRL3, NR0B1, NR0B2, NRAS, NUP133, PAICS, PCM1, PLEKHH3,
PPFIBP2, PPIA, PRKACA, PSME2, PSMG1, PTK2, PTPN21, PVALB, RASGRF1, RRN3, RUVBL1, SACK1E, SCP2, SHC1, SOS2, STAT5B, TACC2, TOX4, TRAPPC6A, TRIM2, TXNL4B, WASF3, ZNHIT3, ZSCAN12, ZSCAN16,
ZYX, ZZEF1

Gene set: CPC006 PC3 24H-chemistry 2804-10.0
